Set: CRCGN015_MCF10A.TP53.M_24H:H10
Species: Homo sapiens
Database: Harmonizome dataset Carcinogenome Chemical Perturbation Carcinogenicity Signatures
Description: maleic hydrazide 99.3 um perturbation at 24 h in MCF10A.TP53.M (Carcinogenome)
Set type: small molecule perturbation
Association: gene-small molecule perturbation associations by differential expression of gene following small molecule perturbation
Measurement: gene expression by L1000 assay

Increased expression (45):
- ST6GALNAC2 (ST6 N-acetylgalactosaminide alpha-2,6-sialyltransferase 2)
- MAMLD1 (mastermind like domain containing 1)
- NR3C1 (nuclear receptor subfamily 3 group C member 1)
- CCDC92 (coiled-coil domain containing 92)
- HYOU1 (hypoxia up-regulated 1)
- ST3GAL5 (ST3 beta-galactoside alpha-2,3-sialyltransferase 5)
- SPAG4 (sperm associated antigen 4)
- TBX2 (T-box transcription factor 2)
- CDKN1B (cyclin dependent kinase inhibitor 1B)
- TRIM24 (tripartite motif containing 24)
- CBLL1 (Cbl proto-oncogene like 1)
- ARCN1 (archain 1 coat protein complex I subunit delta)
- TCFL5 (transcription factor like 5)
- WIF1 (Wnt inhibitory factor 1)
- NUP205 (nucleoporin 205)
- LPCAT1 (lysophosphatidylcholine acyltransferase 1)
- KLHDC10 (kelch domain containing 10)
- TENT5C (terminal nucleotidyltransferase 5C)
- CADM1 (cell adhesion molecule 1)
- COPS7A (COP9 signalosome subunit 7A)
- BOLA2B (bolA family member 2B)
- UPK3B (uroplakin 3B)
- UIMC1 (ubiquitin interaction motif containing 1)
- SGPP1 (sphingosine-1-phosphate phosphatase 1)
- EIF4ENIF1 (eukaryotic translation initiation factor 4E nuclear import factor 1)
- VPS11 (VPS11 core subunit of CORVET and HOPS complexes)
- ODF2 (outer dense fiber of sperm tails 2)
- HELZ (helicase with zinc finger)
- RRS1 (regulator of ribosome synthesis 1)
- YBX3 (Y-box binding protein 3)
- MKNK1 (MAPK interacting serine/threonine kinase 1)
- CA10 (carbonic anhydrase 10 (inactive))
- PCF11 (PCF11 cleavage and polyadenylation factor subunit)
- RFX7 (regulatory factor X7)
- PXMP2 (peroxisomal membrane protein 2)
- RDX (radixin)
- RAB22A (RAB22A, member RAS oncogene family)
- FAM114A2 (family with sequence similarity 114 member A2)
- BMP6 (bone morphogenetic protein 6)
- ZEB2 (zinc finger E-box binding homeobox 2)
- TUBG1 (tubulin gamma 1)
- NME2 (NME/NM23 nucleoside diphosphate kinase 2)
- GALNT11 (polypeptide N-acetylgalactosaminyltransferase 11)
- MDFIC (MyoD family inhibitor domain containing)
- ATP5MF (ATP synthase membrane subunit f)

Decreased expression (76):
DNAJA3, CHMP4B, PARP2, DHRS7, XPNPEP1, ATF5, OXA1L, KRT14, METTL17, NR2F6, OSGEP, FAM32A, NT5DC2, APEX1, PRMT5, TINF2, GMPR2, DECR1, SDR39U1, CCNB1IP1, PSMB5, MMP11, CCNL1, TIMP1, NGDN,
SALL2, SUPT16H, CYP39A1, MPC2, NKAIN1, ASB13, BCL2L2, SPAG16, GTPBP3, COLGALT1, MRPL58, FES, NEIL1, SIN3B, PAQR4, IRS1, CAPN15, METTL3, AUNIP, ANG, HPN, TBX3, DAD1, ZFHX4, LCE2B,
ZNF133, DVL1, RNF31, ZC4H2, SLC8B1, KHNYN, KIF16B, LIMD2, POF1B, CDK20, SERPINA6, PI15, ABCB7, NSMCE4A, COL1A2, PIK3C2B, TEAD3, CHD8, TM9SF1, TSR2, PLIN2, SPG21, KLK1, ZNF32, SEMA4C,
ARFGAP2
